Organism: Homo sapiens
Source: Enrichr library LINCS L1000 Chem Pert
Set type: genes differentially expressed after treatment with a drug or compound
Resource: https://clue.io/

Up-regulated or higher (97):
DYNLL1, AASS, NR0B1, PSMD10, CTRB2, XK, ZNF821, C5, ANXA2, EHD1, ZNF83, TCP11L1, COLGALT2, PAX4, ITPR1, DHRS2, CEP170, GADD45B, GNL2, ZXDC, APEH, UGT8, FAIM, CHMP4A, CTF1,
CETN1, EIF5B, FLJ42627, PGM1, DCAF11, DHRS12, ADH5, COL18A1, DBP, HEMK1, GRN, BDH2, CEP76, ZXDB, GYG1, MBNL2, KCNH6, ZWINT, ENDOU, FEV, NKAPD1, AKR1B1, ARHGAP19, STIMATE, HNRNPAB,
PTK2B, CAV2, ADSL, DCK, PLCE1, COPZ2, DAP, MACROH2A1, APOC1, TANK, GYS1, JPT2, ZC3H7B, UBE2C, CGRRF1, CASP1, BMP15, ZWILCH, NR0B2, GTF2H3, RNH1, TLCD3A, AMACR, ASMTL, DNAAF2,
COCH, ACVR1, SIRT3, ATF4, ZNF586, CAPRIN1, BCLAF1, GUCY1B2, AP2S1, ATP6V0A2, BIRC2, CEP57, PHKA1, DERA, GABRA6, GUCY1B1, CAPG, ERAL1, ARHGEF6, ORC1, CLDN7, DICER1

Down-regulated or lower (58):
- MTCL1 (microtubule crosslinking factor 1)
- ASAH1 (N-acylsphingosine amidohydrolase 1)
- LSR (lipolysis stimulated lipoprotein receptor)
- KCNJ5 (potassium inwardly rectifying channel subfamily J member 5)
- ZSCAN12 (zinc finger and SCAN domain containing 12)
- NUS1P3 (NUS1 pseudogene 3)
- NMT1 (N-myristoyltransferase 1)
- SLC29A1 (solute carrier family 29 member 1 (Augustine blood group))
- ZNHIT3 (zinc finger HIT-type containing 3)
- LPGAT1 (lysophosphatidylglycerol acyltransferase 1)
- CACNA1I (calcium voltage-gated channel subunit alpha1 I)
- EGFR (epidermal growth factor receptor)
- ADM (adrenomedullin)
- PRUNE1 (prune exopolyphosphatase 1)
- ANAPC5 (anaphase promoting complex subunit 5)
- ZNF783 (zinc finger protein 783)
- ZYX (zyxin)
- CD63 (CD63 molecule)
- ECPAS (Ecm29 proteasome adaptor and scaffold)
- ZNF79 (zinc finger protein 79)
- BRD4 (bromodomain containing 4)
- HBB (hemoglobin subunit beta)
- ZSCAN16 (zinc finger and SCAN domain containing 16)
- IL13RA1 (interleukin 13 receptor subunit alpha 1)
- ZNF787 (zinc finger protein 787)
- ATP8B2 (ATPase phospholipid transporting 8B2)
- AMELY (amelogenin Y-linked)
- ZZEF1 (zinc finger ZZ-type and EF-hand domain containing 1)
- MAPKAPK2 (MAPK activated protein kinase 2)
- KNG1 (kininogen 1)
- GRIN1 (glutamate ionotropic receptor NMDA type subunit 1)
- HTR5A (5-hydroxytryptamine receptor 5A)
- KIAA0319L (KIAA0319 like)
- ULK2 (unc-51 like autophagy activating kinase 2)
- TP53BP1 (tumor protein p53 binding protein 1)
- SEC63 (SEC63 protein translocation regulator)
- CTNNAL1 (catenin alpha like 1)
- BIRC3 (baculoviral IAP repeat containing 3)
- TOMM34 (translocase of outer mitochondrial membrane 34)
- CLEC7A (C-type lectin domain containing 7A)
- HROB (homologous recombination factor with OB-fold)
- MYO1F (myosin IF)
- PDE4DIP (phosphodiesterase 4D interacting protein)
- RREB1 (ras responsive element binding protein 1)
- DEGS1 (delta 4-desaturase, sphingolipid 1)
- ARHGAP33 (Rho GTPase activating protein 33)
- FGA (fibrinogen alpha chain)
- DDR2 (discoidin domain receptor tyrosine kinase 2)
- OXA1L (OXA1L mitochondrial inner membrane insertase)
- CHIC2 (cysteine rich hydrophobic domain 2)
- CEBPB (CCAAT enhancer binding protein beta)
- RECK (reversion inducing cysteine rich protein with kazal motifs)
- ITCH (itchy E3 ubiquitin protein ligase)
- ZNHIT6 (zinc finger HIT-type containing 6)
- MAN2B1 (mannosidase alpha class 2B member 1)
- STAT5B (signal transducer and activator of transcription 5B)
- ZNHIT2 (zinc finger HIT-type containing 2)
- GNPAT (glyceronephosphate O-acyltransferase)

Set: CPC007 HA1E 6H-BRD-A47816767-10.0
